Organism: Homo sapiens
Source: CytoSig, expression response to cytokine treatment

Most responsive genes, best first:
1. Up: GADD45B, FSTL3, JUNB, SPHK1, LMCD1, TUFT1, TPM1, IER3, ADAM19, BMPR2, ITGAV, SOX4, KLF10, STK38L, TNFRSF12A, LBH, ELK3, JUN, CHST11, PXDC1, PDGFA, SERPINE2, ULK1, RAI14, IVNS1ABP, COL1A1, GRB10, BPGM, KDM7A, TPST1, TGFBR1, PFKFB3, SMTN, PDLIM7, MAP3K2, FERMT2, THBS1, ANKLE2, DIXDC1, GEM, SGPL1, HBEGF, SLC35F2, FAM214B, VEGFA, PNMA1, ITGA2, PALLD, C3orf52, SMURF2, YIPF5, PEA15, MLXIP, CDKN1A, LFNG, ACTN1, CDC42SE1, MRAS, TUBA4A, TNS1, ATP13A2, ID3, MAP7D1, UAP1, MRC2, TRIO, MICAL2, NET1, SUSD6, HIVEP1, ZNF281, ACOX3, SMURF1, TAGLN, SIRPA, LUZP1, QPCT, CALD1, SACS, APBB2, UBL3, TP53I3, RALA, HSPB1, BCOR, EDN1, PRKAB2, MBOAT2, MLLT11, TES, RHOB, CRLF1, ELF4, EGR2, ENC1, NDST1, MFSD12, FOXO1, SKI, B4GALT1, SPDL1, PIM1, CSGALNACT2, CAMSAP2, GLS, SLC7A6, ORAI2, TAF13, JMJD1C, MICALL1, ATXN1, MN1, MAP3K4, LIMK1, SLC29A1, TULP4, LRP12, NRIP3, RYBP, ZYX, MATN3, DPY19L1, TPST2, HIVEP2, ZFP36L1, CD3EAP, CCDC93, NOCT, PGM3, FLNA, RNF121, CHSY1, GALNT2, SLC10A3, NRBF2, SOCS6, MAGED2, TUBB2A, RAPGEF2, DYRK2, SLC39A14, CREB3L2, SLC25A37, TAGLN2, PTPN21, COL5A1, CAPRIN2, CLN8, RARA, CBFB, ETS1, RBMS1, CRY1, SRRD, MICAL1, XYLT1, ENTPD7, PANX1, FAM89B, CHIC2, TPM4, CHD9, LHFPL2, CTNNB1, CD58, TNC, TIPARP, JMJD6, TUBB6, SOWAHC, ADCY7, FILIP1L, CSRNP2, KDELR3, TNFAIP8, ADAM12, CLTCL1, STX1A, GPR68, PRDM1, CDKN2B, VAV2, AKT3, GMIP, NDRG1, FAM114A1, GNA12, ABHD2, ARF4, GOLIM4, SSBP3, MAFK, SLC19A2, TRIP10, MSN, IGF1R, FSCN1, CDK14, TGIF1, GPR137B, ARHGAP32, ADA, SLC9A1, BCAR3, SLC4A2, FNBP1L, SS18, CCDC92, HSPA13, SLC4A7, ZNF267, POMT2, RRAS, TIMP2, TMEM41B, MANF, ABL2, EOGT, GNA13, CD151, RNF19B, MTMR3, KDM3A, E2F3, DENND5A, CHFR, KLHL26, SPEN, GADD45A, NCBP3, PVR, FLNB, HERPUD1, SOS2, DSE, NEK7, TRAF6, ZFHX3, JARID2, CTIF, MEX3C, HEG1, PIEZO1, CDYL, TNFAIP1, PLXNA2, PAFAH1B1, CDK5R1, IER2, USPL1, NDEL1, CD59, CTSB, HSPA5, CKAP4, AKAP12, EFNB2, GALNT1, TMEM45A, DNAJB9, WSB2
2. Down: CITED2, AVPI1, ADORA2B, CEBPD, TXNIP, MAP3K5, ALDH3A2, IFIT2, PPL, AHR, TOB1, CDC25B, IFIT3, TBC1D8, CYB5A, UGCG, CYP1B1, ZNF395, ELOVL6, DUSP5, MYLIP, MKNK2, MCCC1, SKP2, GSTA4, TXNRD1, C2CD5, FAM13A, CDKN1B, TBC1D4, ACADSB, AUH, PHLDA1, DAPK1, MTMR4, LPIN1, IMPA2, METTL7A, PSMB8, IDH1, CDC42EP4, RMI1, CHEK2, LIPT1, CCDC51, IMP3, DEPTOR, GLUL, HMGB2, PIM2, LY6E, SERTAD2, CTDSPL, ENOSF1, FNBP1, CREG1, MANSC1, FOXRED2, MEPCE, SERPINB1, OSGEPL1, SNX2, HMGN3, NEDD4L, GLRX, TBL1X, ALDH3B1, IFIT5, PSIP1, PLIN2, LETMD1, MXI1, HMCES, GYG1, POLG2, CDKN3, GPD1L, FLOT2, CDC7, CETN3, LIAS, DCLRE1A, PSRC1, NSMCE4A, ANKRD28, SSBP2, BOLA1, HSDL2, ATP6V0E2, PEX11A, CCNG1, PFKM, PPIF, IRF1, NDC1, ADI1, FAM111A, NQO1, BCL2L1, POLR1E, MRPS18B, DZIP3, BLVRB, ALDH9A1, MRPS34, GSE1, GPSM2, TMEM53, ERMP1, DCXR, NDC80, GBP2, ETFDH, IVD, MCM3, SASH1, ANKMY2, ECI1, FAH, NABP1, BTN3A2, PARP4, TARBP1, RFC5, PCCB, TOP2A, PREPL, CBR1, LRRC8D, MSH2, ATP8B1, CEP57, BCAT2, CDC20, COX15, PCID2, HMMR, POLR3K, ECI2, SUOX, AGFG2, HSF2, LTA4H, RITA1, C1RL, NAMPT, PIGF, DDIT3, TSPAN4, MPHOSPH9, BLVRA, TRAF4, HADH, ECH1, SMC3, DSCC1, TRAP1, MTHFD1, LSS, TMEM106C, IRF2, CEP70, PARP1, MCCC2, SLC16A5, NFIB, HIBCH, PTGER4, MID1IP1, FTH1, EPHX1, TRAFD1, SNUPN, ITGB3BP, PCYT2, PEX11B, RWDD2B, HILPDA, ABHD10, PIK3C2B, FBXO9, THNSL1, RAD51C, OXLD1, PIK3R1, VWA8, PAN2, ECHDC2, FAM8A1, METTL8, SORD, DCAF11, NEMP1, APOBEC3C, RAB9A, PIGV, CPT2, ISOC1, BCKDHB, CES2, ZNF589, KIF20B, CTNNAL1, DOLPP1, MRPL34, AP3M2, APEH, COQ3, CEP85, SMAGP, GSR, SRD5A3, SLC50A1, MKI67, POLR1B, SLC7A11, MGST2, PEX5, FYCO1, SAMHD1, IFITM3, ACYP1, NMI, IMPDH2, GOLPH3L, TMEM135, DHRS1, CCNF, GAMT, ARID5B, MLST8, ING2, P4HTM, ZNF33B, NIF3L1, NCAPG, TPX2, SLC25A40, AGTPBP1

Cytokine: TGFB1